# NR3C1 knockdown 96h HA1E

Organism: Homo sapiens
Source: Enrichr library L1000 Kinase and GPCR Perturbations
Set type: genes differentially expressed after knockdown, knockout, mutation or overexpression of the named gene
Resource: https://clue.io/

Up-regulated or higher (300):
ABCC5, ACAP2, ACKR5, ACOT11, ACTR10, ADAM20, ADAMTS7, ADRA1A, AKAP6, AMELY, AOC2, ARR3, ART1, ASCL3, ASMTL-AS1, ATG13, ATXN7L1, AVPR1A, AVPR1B, AVPR2, BAHD1, BCL9, BIN3-IT1, BTN2A3P, BTNL2,
BTRC, C19orf73, CACNG5, CADPS, CASP10, CBLB, CCDC186, CCDC30, CCDC40, CCDC7, CCDC82, CCL22, CCT8L2, CDH20, CDK13, CDK5R1, CEBPA, CELF1, CES1, CFAP74, CHAT, CHD9, CHRNA2, CHRND, CNDP2,
CNR2, COQ8A, CPLX2, CRB1, CRHR2, CYB5B, CYP2A7P1, CYP2C19, CYSLTR2, DCAKD, DCHS2, DLGAP2, DNAAF8, DNAH2, DNMT3L, DOLPP1, DUSP26, ELSPBP1, EPOR, ERC2-IT1, ETV3, EXOSC1, FAAP24, FAM224A, FAM76A,
FAM90A1, FCGR1A, FCN2, FETUB, FEZF2, FFAR3, FOXE3, FRMD1, FSCN2, G6PC2, GAD2, GAS8-AS1, GEMIN7, GFI1B, GLP1R, GPATCH4, GPR157, GPR50, GRIK2, GRIN2C, H1-6, H3C6, HCG4B, HCN4, HERC1,
HFE, HNF4A, HTR7, HYDIN, ID2B, IFNA10, IFNA21, IFNA6, IGSF9B, IL5RA, IQCK, ITFG2, ITPKC, KCNAB3, KCNB2, KCNIP2, KCNJ14, KCNJ5, KIF25-AS1, KIR2DL1, KIR2DL2, KIR3DL3, KLHL1, KLHL20, KPLCE,
KRT19P2, KRT35, KRT37, KRT38, KXD1, LCT, LINC00574, LINC01558, LMTK2, LOC100130331, LOC100130741, LOC100294145, LOC100507284, LOC400084, LOC441204, LOC647070, LOC729164, LOC730227, LPCAT3, LRRC40, LRRN2, LY6G6E, MAGEB4, MAL, MAML3,
MAPK13, MC2R, MC5R, MCF2, METTL8, MT4, MTNR1A, MYH15, MYO15A, MYO3A, MYO7B, MYT1, MYT1L, NAPG, NASP, NAT8B, NDUFA5, NDUFAF5, NEU2, NFRKB, NHERF4, NMBR, NMT1, NOS1AP, NOX3,
NPAP1, NPVF, NUP88, NXF2, OBSCN, OCLM, ODAD2, OPN1SW, OR10H3, OR12D2, OR12D3, OR1F1, OR1F2P, OR2B6, OR2C1, OR3A1, OR5I1, OR6A2, OR7A17, OR7C1, OR7C2, PAX3, PAX4, PCDHA2, PDE6G,
PFKFB2, PGF, PI4KB, PIGB, PIK3R4, PIWIL2, PLCB1, PMFBP1, POU2F3, PPBPP2, PPFIA3, PPP6R1, PRAMEF12, PRDM10, PROP1, PRR11, PRUNE1, PSD4, RGS6, RIOK3, RNASEL, RPL35A, RPS2P45, RPUSD2, RREB1,
RRH, RSRP1, SCAI, SCAND2P, SCGB1D1, SCIN, SEMA6C, SESN1, SGCD, SHANK2, SIRPB1, SIRT3, SLC12A4, SLC24A1, SLC26A1, SLC35A5, SLC35E1, SLC52A1, SLC5A7, SLC6A2, SLC7A4, SLC9A8, SLITRK2, SMIM2, SOS2,
SP4, SPIN2A, SRGAP3, SSX3, ST20, TAAR3P, TAF6L, TAS2R14, TAS2R16, TAT, TBX10, TBX6, TBXA2R, TCF25, TEX13A, TEX41, THRA, TNNI3K, TREH, TRIM10, TRMT11, TRPM1, TUB, TUBGCP4, TULP2,
UBC, UBE3A, ULBP1, VAV3, VCPIP1, VENTX, VWA7, WNT16, WRNIP1, YME1L1, YWHAH-AS1, ZC3H7B, ZCCHC14, ZCWPW1, ZFHX2, ZIM2, ZNF154, ZNF205-AS1, ZNF235, ZNF391, ZNF550, ZNF576, ZNF639, ZNF696, ZNF780B

Down-regulated or lower (300):
ABI2, ADM2, ADRA1B, ADRB1, AHI1, AMBP, ANAPC1, ANKRD34C, APBB1, ARHGEF11, ARL15, ASCL2, ASIC3, ATAD5, ATP11A, ATP2B3, ATP4A, ATP6V0A2, ATXN2, ATXN2L, ATXN3L, AURKA, BCL2L11, BLMH, BLVRA,
BRAP, BRSK2, BUB1, C1orf50, C3orf18, CABP2, CACTIN, CADM4, CAMK4, CAMKK2, CAPN10, CAPN11, CARD10, CCAR2, CCDC134, CCDC144A, CCDC28B, CCN1, CCNB1, CCSER2, CDC25B, CDC25C, CDK7, CDKL5, CDKN2A-AS1,
CENPI, CENPO, CENPT, CEP250, CHAF1B, CHIA, CHRNA6, CLK2, CLTA, CNGB3, CNNM1, COPS3, CRNKL1, CRYBA1, CRYZL1, CTPS2, CYBC1, CYCS, CYP2E1, DDRGK1, DDX4, DENND2A, DLG1, DLX6, DNAJB12,
DOC2B, DRD3, DRD4, DROSHA, DSCC1, DUS2, DYRK1B, EFCAB11, EFNA2, EIF4E2, ELOA2, EMC1, ETV2, ETV7, F2, FAHD2A, FAM120C, FANCA, FARSA, FBXO24, FIRRM, FLJ13224, FRAS1, FZR1, GLRX3,
GPN3, GPR135, GPR173, GPRIN2, GTF2E2, GTSE1, GUCA1B, H3-4, H3C11, H3C7, H4C13, HCN2, HJURP, HMG20B, HMGXB3, HNRNPUL2, HOXD10, HOXD3, HUWE1, ICAM1, IGH, IKBKG, INTS15, INVS, IRS2,
ITGAE, ITGB3BP, ITPK1, ITPR2, JAK3, KATNA1, KIF15, KIF23, KIF2A, KMT2D, KRT33B, LARGE1, LARS2, LHFPL2, LHX5, LOC100131298, LOC100131532, LOC51145, LPAR4, LRAT, LRFN4, LRRC14, LRRC75B, MALT1, MAP4K1,
MAPK4, MAPK8IP3, MAST2, MBL1P, MCM3, MCMBP, MED14, MELK, MGAT5, MKKS, MNAT1, MRPS15, MSX2, MTHFR, MYCNOS, NABP1, NBR2, NCAPG, NCAPH, NDUFA10, NDUFA2, NEIL3, NGF, NKX2-5, NOD1,
NOL6, NOP56, NOS2, NPAS1, NSFL1C, NTN3, OLFML2A, ONECUT1, OPRD1, OTOF, OTUD7B, OXT, PBOV1, PCYT1B, PDCD11, PDCD2, PDGFB, PDIA2, PDPK1, PES1, PEX13, PIAS2, PIGN, PIN1P1, PMM2,
POLE, POU6F1, PPP1R7, PPP4R4, PRKCG, PRKN, PRODH2, PRORP, PSMD2, PTPN21, PTPRA, PYGL, PYGO1, RAB11FIP3, RAD51, RALGAPA1, RASSF7, RBM34, RBMS2, RC3H2, RGS11, RGS12, RHEB, RNF31, RPL39,
RPS12, RPS13, RPS15A, RPS23, RPS27, RPS3A, RRP1B, RTEL1, RUNX2, SAP130, SCGB2A1, SCLY, SCTR, SDHC, SEMA4F, SIN3B, SLC25A23, SLC30A5, SLC35F6, SLC4A1AP, SLCO5A1, SMARCC1, SNAI1, SOCS7, SPAG5,
SPATA1, SPHK2, SSTR5, STAMBP, STIM1, STK3, STMN1, SUPT4H1, SUZ12, SYDE1, TAOK2, TAS2R7, TBKBP1, TBP, TCF3, TCOF1, TCP11L1, TEF, TGFB2, THOC5, TIMELESS, TLE6, TOP3A, TPI1, TRAFD1,
TRIM3, TRIM62, TRPC4, TRPC7, TRPM8, TSBP1, TSN, TTC27, TTLL3, TUBA1A, UBE2A, UBE2D2, ULK2, URB1, UTP6, VIPAS39, WAPL, WARS2, YWHAQ, ZNF132, ZNF143, ZNF174, ZNF200, ZNF234, ZNF771
